Organism: Homo sapiens
Source: Harmonizome dataset LINCS L1000 CMAP Signatures of Differentially Expressed Genes for Small Molecules
Set type: small molecule perturbation
Association: gene-small molecule associations by differential expression of gene following small molecule perturbation
Measurement: gene expression by L1000 assay

Increased expression (82):
FOXO1, CILP, BNIP3L, ARID5B, JAK1, GABARAPL1, CBLB, FBLN1, SLC2A5, AKR1C3, CCNG2, IFIT1, TCN1, IRS2, PTGS1, GLUL, AKR1C2, TNFSF10, CXCR4, PDGFD, IL6ST, FHL1, CTH, MFAP5, KIF14,
MAN1A1, RGS2, H1-2, LAMA4, FOLR1, MAOA, NEFH, TMT1A, DEPP1, SYNE2, ACKR3, CRISPLD2, RARRES1, RPS4Y1, HOXA5, 1060P11.3, APOD, PER1, TSC22D3, IGF2BP3, EFEMP1, SERPINF1, SLC35F2, ABCA8, ACACB,
YPEL5, SESN1, GSN, RETREG1, HECA, RBPMS, AKR1C1, PNRC1, TXNIP, STOM, MATN2, DDX3Y, DMD, PTK2, SPARCL1, GBP2, C3, HBP1, GPX3, TFPI, UCHL1, ACSL1, NR3C1, PRG2, SELENOP,
CRYAB, ID2, FABP4, KLF9, ADH1B, CDKN1B, VAV3

Decreased expression (88):
ADORA2B ADRB2 AQP3 CAPRIN2 CCN1 CCND1 CCNE2 CD52 CDC25A CRABP1 CXCL1 CXCL2 CXCL8 DNAJA1 DNAJB1 DUSP5 DUSP6 EGR1 EGR3 EIF4A1 EPHA2 EREG ERG FGFBP1 FJX1
FOSL1 GLIPR1 GRPEL1 HBEGF HES1 HLA-DQB1 HMGA2 HPGD HSPA1A HSPA8 IER2 IER3 IL1B JMJD6 JUN KRT14 KRT6B LEF1 LPXN MAFF MAGEA3 MALL MAT2A MYBL1 MYC
NETO2 NKX3-1 NOP2 NXT1 ODC1 PDGFA PHLDA1 PHLDA2 PI3 PNO1 PNP PPRC1 RRS1 S100A2 SERPINB2 SFN SINHCAF SLC20A1 SPRR1A SPRR1B SPRR2B SPRR3 SPRY2 SRSF7 TACSTD2
TBX2 TGFA TM4SF1 TMEM158 TNC TNFRSF12A TRD TUBB2A VEGFA XBP1 XIST YRDC ZDHHC6

Set: BRD-A18328003_GDC-0980_MCF10A_3_h_10_um
